Gene list: CPC006 HCC515 24H-pi 103 hydrochloride-11.1
Species: Homo sapiens
Database: Enrichr library LINCS L1000 Chem Pert
Set type: genes differentially expressed after treatment with a drug or compound
Resource: https://clue.io/

Up-regulated or higher (46):
ABI2 ACO2 ADA ADCY3 ALDH7A1 AMELY ANK2 ATF4 ATP2B3 ATP6V0E1 ATP8A1 BTF3P11 CAPN10 CBLL1 CCL5 CCNA2 CDC14B CDC42 CEP104 CGREF1 CHCHD7 CLCNKB CPT1A CYTH2 EHMT1
EI24 ELP4 ENPP1 EYA2 FRS2 FUBP1 GNG5 HIGD1B HIGD2A HLA-DRA HMMR HSPA1L NPAS1 NPRL3 PGRMC1 SDHAF3 SEC61A2 SNTB2 TCF12 TMEM230 TRIM13

Down-regulated or lower (36):
- AGFG2 (ArfGAP with FG repeats 2)
- AKT1 (AKT serine/threonine kinase 1)
- ALOX12 (arachidonate 12-lipoxygenase, 12S type)
- ALOX12B (arachidonate 12-lipoxygenase, 12R type)
- AMD1 (adenosylmethionine decarboxylase 1)
- AMH (anti-Mullerian hormone)
- ASIC2 (acid sensing ion channel subunit 2)
- AURKA (aurora kinase A)
- BBX (BBX high mobility group box domain containing)
- BCL6 (BCL6 transcription repressor)
- BTD (biotinidase)
- BZW1 (basic leucine zipper and W2 domains 1)
- CAPRIN2 (caprin family member 2)
- CCNF (cyclin F)
- CDC16 (cell division cycle 16)
- CDC40 (cell division cycle 40)
- CDKN2D (cyclin dependent kinase inhibitor 2D)
- CILP (cartilage intermediate layer protein)
- CNOT4 (CCR4-NOT transcription complex subunit 4)
- DDX60 (DExD/H-box helicase 60)
- EED (embryonic ectoderm development)
- EIF4EBP1 (eukaryotic translation initiation factor 4E binding protein 1)
- ERN1 (endoplasmic reticulum to nucleus signaling 1)
- EXT2 (exostosin glycosyltransferase 2)
- FAM149B1 (family with sequence similarity 149 member B1)
- FOLH1 (folate hydrolase 1)
- GPX7 (glutathione peroxidase 7)
- HLA-DMA (major histocompatibility complex, class II, DM alpha)
- KIF14 (kinesin family member 14)
- KLHL21 (kelch like family member 21)
- KXD1 (KxDL motif containing 1)
- PTPRC (protein tyrosine phosphatase receptor type C)
- PXN (paxillin)
- SH3BP5 (SH3 domain binding protein 5)
- TNIP1 (TNFAIP3 interacting protein 1)
- YJU2 (YJU2 splicing factor homolog)
